# HEPACAM2

Organism: Homo sapiens
Source: Harmonizome dataset LINCS L1000 CMAP CRISPR Knockout Consensus Signatures
Set type: gene perturbation
Association: gene-gene associations by differential expression of gene A following perturbation of gene B
Measurement: gene expression by L1000 assay

HEPACAM family member 2 (NCBI Entrez Gene Database, 253012)

Increased expression (250):
LGALS13 EIF1AY STXBP2 BMP4 KDM5D DLK1 LRRC17 RPS4Y1 DCXR SELENBP1 TMSB15A JCHAIN SAMSN1 OPHN1 RPA3 TMEM14B POLE2 TIMM22 PRDX2 RGS4 LYZ ARID4A CFI PBX1 ADORA2B
CCNA2 MUC16 SRGN FIS1 DOK5 NSL1 FABP1 DDX3Y AGT SLC2A4RG NUCKS1 TRMT5 LAPTM4B PRDX3 GPX1 CDKN1B RPS5 COX7B APOA2 LSM5 GSTO1 KRCC1 CDC42 IFT52 ZBTB18
IL17RB HNMT HAT1 HBB EVI2A C7 HMGB2 MAP2K6 TMT1A MS4A3 PLK1 SEPHS1 DCK CSTA GINS1 SPON1 SCGB1A1 SKP1 PITX3 CD69 TCTN2 COPS4 BIRC5 LSM6 CYP4B1
MAT2B NHS METTL18 ADD3 NRGN HAUS4 CDKN2C GGH RNASE1 SERPINF1 IKBKE S100A9 PECR CETN2 CXCL14 ITGAE MAD2L1 MECOM DPYSL3 MAGT1 BCL11A SCAND1 NDN EEF1E1 ADH5
EREG PAH SERPINB9 HMGN2 ACAT2 THYN1 LMO2 LOX PRTN3 MRPL48 BBOX1 CPA3 SCGB2A1 EPHX1 THAP11 APOB ALB BEX1 RGS1 AFP WFDC2 SAP30 GPM6A PSPH RBX1
PCK1 ANG ECI2 SCD5 CTSG GAMT CRABP1 NDP SORL1 CLNS1A NQO2 CLEC7A ACSL5 SNRPG F3 ASRGL1 FXYD6 FGFR3 RAD54B LSM1 HERPUD1 HMBS FRZB BPHL YWHAE
SERPINA1 AZU1 SLC37A4 CHKB SUCLG2 SNUPN ENC1 CRYZ NXT1 LAGE3 RAD51AP1 PHLDA1 BPI NANOG PRPS2 NCAPD3 EPAS1 APOH APOBEC3G ASNSD1 PLP1 DTYMK NDUFAB1 MRPL52 RMI1
PTMA CCL20 TIMM8B SSR1 POLE3 PIMREG NELL1 CTNNAL1 TXNDC9 CD48 PEX2 OIP5 TSPAN6 SCML2 BPIFA1 PPP2R3C AHSG IQGAP2 IGFBP2 NME5 CDCA3 CPB2 CLDN10 RBM3 NUP37
PTGS2 ZNF552 IGFBP1 SIVA1 AKR7A2 PKIA PPA2 NUDT21 NDUFB6 CDKN3 UQCR11 B3GNT1 CHI3L1 NEK2 ALOX5AP NUSAP1 TNNT1 AK4 SPA17 LDB2 SKIC8 HADHA HPF1 NIPSNAP2 DEFB1
GCHFR GALNT6 LY86 AQP9 ERGIC3 GNG10 NTS CHEK2 GIMAP4 NDUFB1 IFT46 COMMD10 IER3IP1 BST2 SEC23A EEF1B2 UBR7 THBS1 ACAT1 GPR183 PLPBP DLGAP5 POT1 MRPL11 VRK1

Decreased expression (249):
MAP7, NEAT1, KRT14, XIC, S100P, HSPA1A, HSPB1, MGLL, DUSP5, DNAJB2, HS2ST1, HMGCS1, PCDH9, CLTB, PERP, KRT17, TFF1, IRS2, KRT7, MFAP5, RELB, TENT5A, CRYAB, TAP1, HMOX1,
QPCT, PIEZO1, NT5E, TUFT1, NRCAM, GALNT7, PLSCR3, JAK1, CDKN1A, HSPA6, SPRED2, CTSZ, SCUBE2, SIK1, TNIP1, ADAMTS5, CADM1, BASP1, KLHL24, MYO1E, KANK1, AKAP8, RAP1GAP2, TPD52, NUDT9,
PACSIN2, STK26, LYPD3, ZMAT3, HSPH1, FADS3, TAOK3, SLC12A2, JUNB, KRT16, RABEP2, PLXNB2, AKR1C2, SLC7A1, C2CD2, ARHGEF7, TRIB3, SCGB2A2, LPIN1, COL15A1, PDHX, KLK5, INHBA, HSPB8, ATF3,
KYNU, IGF2R, DHRS2, TPD52L1, KDM5A, TGFA, ST3GAL5, AZGP1, CXCL9, ZNF91, SPAG9, ADAMTS1, CLIP2, ADAT1, SRC, DEPTOR, TM9SF3, VCL, NBPF10, RFTN1, RRAGC, SERPINB5, MUC1, MX1, TLE1,
WASHC4, MYH9, GAREM1, VPS37B, OSBPL10, BCL3, ACSL1, TTC39A, ITSN2, IER5, CUX1, EGR1, ATP2A3, RBPMS, TRIM29, DYNLL1, TRIM16, TARS1, TIPARP, SQSTM1, RALBP1, IFI27, DDX3X, MLXIP, AKR1C1,
BAZ2B, RAB8A, RND3, SASH1, RGS16, NPC1, HIP1R, GARS1, DST, ATF4, NOTCH2, BIK, MAP7D1, PLXND1, SLC39A6, TRIM44, EIF5B, LAMC2, GAB2, ITGB4, TRIO, PHACTR2, MMP7, MPRIP, C1S,
SERPINB2, FXR2, ISG20, SSBP2, RUBCN, GPRC5A, ECM1, ABCA2, IPO13, SBF1, SERPINB7, MYO6, MAN2A1, LAMP1, NECTIN2, GNAS, TSPYL5, HSPA2, SERINC1, PSME4, GADD45A, SAMD4A, COL11A1, CLTC, MFGE8,
P4HA2, PALLD, FNDC3B, TGM2, SPOCK1, CXCL10, PRF1, MAST4, AKR1B10, RNF103, ABCG1, ELF4, ZNF165, CRISPLD2, CALCOCO2, COL6A3, ARID4B, ELF5, TUG1, RNPS1, CACNA1A, MYO5A, ADM, ACTN4, CDIPT,
JUP, EPB41L3, ATF7IP, DYNC1H1, COL9A2, PGAP6, INPP4B, ZKSCAN1, LSS, SWAP70, CXCL11, ITPRID2, YBX3, CHAC1, PICALM, MBOAT7, ARAP2, LIMK2, OAS3, IFRD1, EXT1, SOX4, VGLL4, QPRT, ARL8B,
ICAM1, ABHD4, EEIG1, KLHL21, BHLHE40, ACADVL, LEF1, STAT1, ATP13A1, AMDHD2, CASP2, CCNG2, ZNHIT6, ERMP1, NIPBL, TMEM131, USP32P2, KLF6, CCL5, TARP, KIF13B, APOD, MMP9, MAP3K5

Link: https://ncbi.nlm.nih.gov/gene/253012
